Organism: Homo sapiens
Source: Enrichr library LINCS L1000 Chem Pert
Set type: genes differentially expressed after treatment with a drug or compound
Resource: https://clue.io/

Up-regulated or higher (66):
- ABCG1 (ATP binding cassette subfamily G member 1)
- ABHD4 (abhydrolase domain containing 4, N-acyl phospholipase B)
- ADD3 (adducin 3)
- AKR1C1 (aldo-keto reductase family 1 member C1)
- AKR1C2 (aldo-keto reductase family 1 member C2)
- AKR1C3 (aldo-keto reductase family 1 member C3)
- ARMCX3 (armadillo repeat containing X-linked 3)
- BTN3A3 (butyrophilin subfamily 3 member A3)
- C3 (complement C3)
- CA12 (carbonic anhydrase 12)
- CAPN1 (calpain 1)
- CCDC92 (coiled-coil domain containing 92)
- CCL20 (C-C motif chemokine ligand 20)
- CDH11 (cadherin 11)
- CDH6 (cadherin 6)
- CEBPD (CCAAT enhancer binding protein delta)
- CELSR1 (cadherin EGF LAG seven-pass G-type receptor 1)
- CFB (complement factor B)
- CHST15 (carbohydrate sulfotransferase 15)
- CTSD (cathepsin D)
- CYFIP2 (cytoplasmic FMR1 interacting protein 2)
- CYP4B1 (cytochrome P450 family 4 subfamily B member 1)
- EGFL6 (EGF like domain multiple 6)
- EPHX1 (epoxide hydrolase 1)
- FOSL2 (FOS like 2, AP-1 transcription factor subunit)
- GAB2 (GRB2 associated binding protein 2)
- GJA1 (gap junction protein alpha 1)
- GSTA1 (glutathione S-transferase alpha 1)
- HMOX1 (heme oxygenase 1)
- IFITM1 (interferon induced transmembrane protein 1)
- IFITM2 (interferon induced transmembrane protein 2)
- ITM2C (integral membrane protein 2C)
- LCN2 (lipocalin 2)
- MAGED1 (MAGE family member D1)
- MAGED2 (MAGE family member D2)
- MID1 (midline 1)
- MUC1 (mucin 1, cell surface associated)
- NUPR1 (nuclear protein 1, transcriptional regulator)
- PAPSS2 (3'-phosphoadenosine 5'-phosphosulfate synthase 2)
- PDZK1IP1 (PDZK1 interacting protein 1)
- PGGHG (protein-glucosylgalactosylhydroxylysine glucosidase)
- PIR (pirin)
- SCGB1A1 (secretoglobin family 1A member 1)
- SCGB2A1 (secretoglobin family 2A member 1)
- SCNN1A (sodium channel epithelial 1 subunit alpha)
- SEL1L3 (SEL1L family member 3)
- SELENBP1 (selenium binding protein 1)
- SERPINA1 (serpin family A member 1)
- SHC1 (SHC adaptor protein 1)
- SLC34A2 (solute carrier family 34 member 2)
- SLC7A11 (solute carrier family 7 member 11)
- SLPI (secretory leukocyte peptidase inhibitor)
- SNHG32 (small nucleolar RNA host gene 32)
- SPOCK2 (SPARC (osteonectin), cwcv and kazal like domains proteoglycan 2)
- SPON1 (spondin 1)
- SSBP2 (single stranded DNA binding protein 2)
- SULT1A1 (sulfotransferase family 1A member 1)
- SYBU (syntabulin)
- SYT1 (synaptotagmin 1)
- TCTA (T cell leukemia translocation altered)
- TIPARP (TCDD inducible poly(ADP-ribose) polymerase)
- TNS1 (tensin 1)
- TUSC3 (tumor suppressor candidate 3)
- UCP2 (uncoupling protein 2)
- VAT1 (vesicle amine transport 1)
- WFDC2 (WAP four-disulfide core domain 2)

Down-regulated or lower (62):
PDLIM1, SERPINB5, CDC42, FANCI, SERPINB2, RUBCNL, SLCO4A1, APOBEC3B, LMO4, PDE4B, CYP27B1, EGR2, ADAMTS5, PMP22, FABP5, SOX9, CDCA4, COL15A1, ETV1, FABP7, SFRP1, CRCT1, ANP32E, PLAU, HOPX,
RGS2, GCH1, TYRP1, EZH2, PLTP, PNP, DSC2, HSD17B2, GPM6B, POLE2, MT1M, PKP1, PRSS3, FST, SPRY2, IFRD2, TMEM158, GFAP, CALR, IL13RA2, BIRC5, USP1, CHIC2, SCRG1, SLC43A3,
PHLDA2, DUSP6, PCDH9, HHEX, DKK1, SLC16A1, HK2, SPRR1A, KRT6B, NFIB, HSP90B1, FOSL1

Set: LJP007 HCC515 24H-tyrphostin-AG-1478-10
